# CPC005 A549 24H-thioridazine hydrochloride-10.0

Organism: Homo sapiens
Source: Enrichr library LINCS L1000 Chem Pert
Set type: genes differentially expressed after treatment with a drug or compound
Resource: https://clue.io/

Up-regulated or higher (81):
NPM1, AMZ2, PMAIP1, IRF1, ERAP1, AOX1, CHRDL1, CACYBP, KCNJ12, ADD3, AKIRIN2-AS1, CHRND, AMT, EP400, CIZ1, CLCN7, DLGAP4, GHR, DPT, NOTCH1, BIRC5, CLTA, KCNK5, CLASP2, DCAF15,
EPRS1, DHRS12, OGFOD1, DNAJC9, ST3GAL6, DSG2, ESM1, APMAP, CDC14B, FGA, ABL1, ENPP1, CDH3, GMNN, AKR1A1, FBXO24, CIAPIN1, ABCC8, CBFA2T2, IREB2, CDC20, DLEC1, CACNA1D, CDK2, NR0B1,
PROS1, HLA-DRA, NR0B2, CBLL1, ETV2, CA12, ADAMTS8, ERG28, HIC2, BATF, ETS2, FBXO7, FN1, STK10, DLGAP1, NAXD, CLPX, APBB2, DBI, ARHGAP28, CELSR3, ARPC2, MSH6, CCL8, DPYSL4,
CLCNKB, ALDOB, AKAP8L, CFAP45, ARHGAP12, AK2

Down-regulated or lower (35):
- AAGAB (alpha and gamma adaptin binding protein)
- ABCB6 (ATP binding cassette subfamily B member 6 (LAN blood group))
- ADAM3A (ADAM metallopeptidase domain 3A (pseudogene))
- ALDH3B1 (aldehyde dehydrogenase 3 family member B1)
- ARL4C (ARF like GTPase 4C)
- ATF4 (activating transcription factor 4)
- BCAN (brevican)
- BID (BH3 interacting domain death agonist)
- CACNA1I (calcium voltage-gated channel subunit alpha1 I)
- CALM1 (calmodulin 1)
- CERS4 (ceramide synthase 4)
- CES2 (carboxylesterase 2)
- CHM (CHM Rab escort protein)
- CHRNA3 (cholinergic receptor nicotinic alpha 3 subunit)
- CLSTN1 (calsyntenin 1)
- EIF4E2 (eukaryotic translation initiation factor 4E family member 2)
- ELOVL5 (ELOVL fatty acid elongase 5)
- FLT1 (fms related receptor tyrosine kinase 1)
- GAD1 (glutamate decarboxylase 1)
- GART (phosphoribosylglycinamide formyltransferase, phosphoribosylglycinamide synthetase, phosphoribosylaminoimidazole synthetase)
- IDH3A (isocitrate dehydrogenase (NAD(+)) 3 catalytic subunit alpha)
- KDM3A (lysine demethylase 3A)
- KRT10 (keratin 10)
- KRT5 (keratin 5)
- LHCGR (luteinizing hormone/choriogonadotropin receptor)
- MYOZ1 (myozenin 1)
- NFKBIE (NFKB inhibitor epsilon)
- NRXN2 (neurexin 2)
- OPLAH (5-oxoprolinase, ATP-hydrolysing)
- P2RY14 (purinergic receptor P2Y14)
- PCBP2 (poly(rC) binding protein 2)
- PRAF2 (PRA1 domain family member 2)
- PREPL (prolyl endopeptidase like)
- RBCK1 (RANBP2-type and C3HC4-type zinc finger containing 1)
- SMYD3 (SET and MYND domain containing 3)
